HTR5A
Homo sapiens, Harmonizome dataset LINCS L1000 CMAP CRISPR Knockout Consensus Signatures

5-hydroxytryptamine (serotonin) receptor 5A, G protein-coupled. The neurotransmitter serotonin (5-hydroxytryptamine, 5-HT) has been implicated in a wide range of psychiatric conditions and also has vasoconstrictive and vasodilatory effects. The gene described in this record is a member of 5-hydroxytryptamine (serotonin) receptor family and encodes a multi-pass membrane protein that functions as a receptor for 5-hydroxytryptamine and couples to G-proteins. This protein has been shown to function in part through the regulation of intracellular Ca2+ mobilization. [provided by RefSeq, Jul 2008] (NCBI Entrez Gene Database, 3361)

Link: https://ncbi.nlm.nih.gov/gene/3361
Set type: gene perturbation
Association: gene-gene associations by differential expression of gene A following perturbation of gene B
Measurement: gene expression by L1000 assay

Increased expression (249):
TM4SF1, CD93, DNAJC12, ANOS1, SIRT3, HS2ST1, VWF, KRT18, MAP7, SLC7A11, LGALS3BP, TCTA, ECM1, HOPX, ZNF185, ADGRF5, HSPA1A, EGR2, TENT5A, EDNRA, CXCL14, UCP2, LMO2, HSPB1, ATF3,
TNFRSF10B, TNNC1, IFI27, DHRS2, CKM, MB, ACTA1, ID1, RHOBTB3, CDH5, STXBP2, CLU, C1QB, SCNN1A, TSPAN8, KLHL41, GNAS, ZBED2, MYOF, FN1, LAMA2, BMP4, TNNT1, SLC39A8, CXCL2,
AGR2, CLIC5, IFIT3, AQP3, AOPEP, TSPAN13, ATP6AP1, AHR, MYL1, FLNA, CPE, MTUS1, MATN2, ADGRG2, ACTA2, COQ8A, BCAP31, IGF1, GPRC5A, KRT7, CXCR4, NDNF, AQP1, DYNLL1, MSLN,
LAMB1, PODXL, NR2F1, COL15A1, EFNA1, C1QA, MARCKSL1, MET, TCIM, GDF15, MYBPC1, TPM4, PHLDA1, TGFB3, ABCC3, TUBB2B, ISG15, MYL2, PIP, NES, G6PD, MBOAT7, TNNC2, CTSC, SQSTM1,
TACSTD2, GNAI1, EIF1AY, MALL, INHBB, ID3, NEBL, APOLD1, HBB, ENO3, ALCAM, CCNA2, GBP2, BGN, RTN2, MEIS1, EEF1A2, IFI44, MAGEA12, GAB2, PPIC, KDR, CDKN1A, PCSK1, MID1,
MAGEA1, TSC22D1, PLIN2, SLC16A5, ACTC1, OAS1, QPRT, CHST15, SLN, HOMER1, SPARCL1, MYOT, IL13RA2, F2R, SPRY1, EPB41L4B, PRPS2, CPB1, TAX1BP3, LAMA5, IER5, ARHGAP29, BST2, ODAM, MXRA5,
PLXNB2, NEDD9, CX3CL1, SPR, MX1, WWTR1, PLVAP, SLPI, WWC1, CHKB, ASS1, PRDX1, IFIT1, DEPDC1B, PDGFC, CD99, PAEP, MAGEA3, FLT1, CASP10, IRAK1, OAS3, LCP1, IRS1, FASTKD3,
CXADR, SOWAHC, SMCO4, HSPB8, CHGB, ANXA3, STAB1, TNNI2, PIGP, SYNPO, LRP4, CPT1A, GSTP1, NKX2-1, RPH3AL, TAF9B, ISLR, PLXND1, NSDHL, RFC2, C7, SLC75A1, GNG5, LYPD1, SLC16A6,
SRPX, SELENOP, PDK4, GAS2, SELE, RAPGEF2, TPM3, CDIPT, KIF3B, RBM47, ARHGEF3, NAT1, MYL6B, ZNF160, FGFR1, IGF2BP3, HOXD1, SPATS2L, LY6E, JPT1, MCUR1, CARHSP1, EIF4EBP1, NEFH, SLC27A2,
LAGE3, SLC39A4, IL10RB, HMOX1, PRKD2, ST6GALNAC5, LSM5, FRZB, ZNF706, CD163, MCAM, SORD, CXCL10, ID4, COL4A1, WDR45, LAMP1, GABRE, SCG5, PON3, RGS5, SLC34A2, BUD23, SPRED2

Decreased expression (250):
FIS1, LTF, S100A9, LYN, MPO, SLC5A6, MS4A3, PRKAR2B, IPO13, BEX1, TIMM22, ALDH2, S100A8, CXCL12, SFRP1, SLC4A4, FGL2, DEFA4, CD48, CDK14, CIAO3, PLOD2, MYBL1, DNAJA3, TCN1,
ZIC1, NTS, IKBKE, CYP1B1, HLA-DOB, OLFM4, MMP9, IL7R, TNC, FCN1, ELANE, ITGA4, HLA-DQA1, ARG1, PRG2, ZBTB18, NUDT11, BPI, UCHL1, ASRGL1, TSPOAP1, LGR5, BLNK, MS4A1, GBE1,
ITGB3, FYB1, IDH2, GPRASP1, FADS1, VAV3, CCR2, CYBB, SCD5, ZNF331, RNASE2, ABCF1, VTCN1, EIF5A, PPP3CB, CCN5, SLC16A1, SERPINB3, TSPYL5, ROBO1, GZMH, NT5E, XYLT1, GABBR1, BASP1,
GATM, GREM1, F12, CST7, PPBP, PCCB, KLRB1, SFRP4, PID1, PFDN5, LGMN, CLEC10A, CAMP, NEO1, TFF3, LGALS13, NPRL2, PAX5, APBA2, KRT6A, ADA, EHHADH, METRN, ALDOB, SERPINB7,
ADM, RIPOR2, CEACAM8, PURA, GSAP, PRTN3, NME3, MUC5AC, SH3BGRL, SERPINF1, EFHC2, EREG, LGALS2, ADAMDEC1, KRT23, SCGB1D2, SELENOT, LTB, ENO2, RUBCNL, CYP2E1, PHACTR1, CLC, NCAM1, PSTPIP2,
AZU1, KAT2B, ADH1A, FAM234B, CDH1, FAM171A1, NPM3, LEFTY1, HOXC10, FKBP11, ITGB7, BIN2, S100A12, TCL1B, ANKRD46, MMP8, F3, CNN3, SORBS2, FOS, CPQ, EYA2, RORA, ARHGAP22, HBD,
RNH1, MOK, UAP1, ECHDC2, HP, SCN3A, OPHN1, GZMK, CDH3, CHP1, TMEM158, NKG7, ITM2C, APOBEC3G, KANK1, PIK3R1, KIAA0930, POU2AF1, RASGRP1, MYOC, CYP4F3, ENTPD6, SLC26A2, TCL1A, ATP2B4,
SLC38A2, FBN2, GFPT2, ISCA1, RAB40B, FGR, RARRES1, BDKRB1, NDRG2, PF4, BBX, LOX, CD2, SERPINB4, DCXR, PPIF, BCL11A, UGCG, ADH1B, NRGN, DIPK1A, SRC, PHF1, LTBP2, CSRP3,
RAB38, JCHAIN, CD177, UPK1B, APOC2, NR1H2, ZFP36L2, FASN, CD59, BAMBI, P4HA1, SMYD3, AP1S2, UGT2B15, DGKZ, TDRD12, HMGCR, DCK, ASCL1, GHR, SLC3A1, GZMA, CTBP2, ISYNA1, RNASE3,
KLRK1, RFNG, NMT2, ITGA10, SELL, EDEM3, SERPINB2, SDC1, WDR7, PFN2, MNDA, RECK, CHI3L1, GBA1LP, GYPC, RUFY3, TENT5C, RSL24D1, DCT, ATP2B2, FHIT, C6, MBL2, IGSF6, IL7
